Organism: Homo sapiens
Source: Harmonizome dataset Tahoe Therapeutics Tahoe 100M Perturbation Atlas
Set type: drug perturbation
Association: gene-drug perturbation associations by differential expression of gene following drug perturbation
Measurement: gene expression by RNA-seq

Increased expression (100):
VIM, HSPA5, INHBA, CEMIP, RPL4, COL1A1, ERO1A, TPT1, COL6A2, HSP90B1, P4HA2, TIMP3, NAMPT, HLA-B, EIF1, ARL4C, STC1, CDH13, CD109, GOLGA4, RBM39, TFPI2, CALR, PLOD2, BHLHE40,
LRRFIP1, OGA, HLA-A, CAVIN1, PCBP3, TMEM158, PGK1, ELL2, MMP12, COL1A2, ZMYND8, GARS1, INSIG2, AHNAK, IFIH1, SLC6A6, ARHGAP35, CADM1, ERRFI1, ESYT2, TPM4, PPP1R15A, LCORL, TAF1D, GNAS,
MCTP2, KDM3A, MEF2A, TMEM51, ICAM1, HDLBP, BZW1, JARID2, S100A6, MARCHF6, FAM20C, RND3, H1-0, NCOA3, FNIP1, ABCA1, FGFR1, HLA-C, SYNDIG1, IFIT3, YTHDF3, PRRC2C, ATP13A3, PARP14, FMNL2,
BACE2, SDC4, LOXL2, TGFBR1, NAP1L1, SOD2, FAM13A, RABGEF1, RAB2A, KCNMA1, CA12, COL7A1, PITPNC1, UBE2E1, ARF1, SLC39A14, TBX3, DNER, LMAN1, SERPINE2, RLF, MMAB, MMP2, CEP95, KDM5B

Decreased expression (100):
FN1, SPARC, NDRG1, POTEF, GAPDH, CD44, COL6A1, EGR1, VEGFA, MSN, MT2A, SERPINE1, PKM, TGM2, FNDC3B, FHIT, NRP1, ZBTB20, ASPH, ATXN1, TBL1XR1, PTK2, HUWE1, PSD3, SVIL,
WWTR1, MBNL1, ATM, GBE1, MYH9, FOSL1, AGAP1, PTPRG, COL5A1, ITGB1, DPYD, ITGAV, PHLDA1, MCL1, PDLIM5, THBS1, MAML2, PTPN14, DSTN, VMP1, ZEB1, ZNF644, USP34, CSNK1A1, DCBLD2,
IMMP2L, FTH1, KMT2E, SLIT2, TPM1, EIF4G2, GSK3B, UTRN, ACTN1, RUNX1, IL1RAPL1, EXOC6B, CCNL1, CLIC4, KPNA4, HSP90AA1, OGT, AGRN, ZSWIM6, ACTR2, ADNP, BICD1, BBX, MED13L, SFPQ,
NAV1, BRD2, ANKRD17, PHC3, RPL19, SHISA5, NAV2, VPS13B, TGFBI, MX1, APCDD1L, SCLT1, TNS3, INTS6, NPAS2, AFAP1, DDX60L, PHC2, LPP, PMEPA1, HIVEP3, P4HB, SSH1, FRMD4A, MAML3

Gene list: Dorzolamide (hydrochloride)_RPMI-7951
Dorzolamide (hydrochloride) perturbation in RPMI-7951 cell line (Tahoe Therapeutics)
